WASHC2C
Homo sapiens, CM4AI KOLF21J CRISPRi Gene Perturbation Atlas, Harmonizome

Up-regulated genes (201):
ABCC11, ACD, ACR, ADH7, ADIRF, ADRA1B, AGAP3, ANKRD30B, APLN, APOF, APOL5, ARAF, ASB5, ASB9, BCL9, BCR, BMP3, BPNT2, C15orf62, C8orf74, CABP4, CACNA1S, CACNA2D4, CATIP, CCDC150,
CCDC42, CD36, CFP, CHRNB3, CLDN12, CLEC18A, CLEC20A, CLEC4C, CMPK2, CNR2, COL4A4, COMMD9, COX6A2, COX8C, CRYBB3, CSAG2, CSRP3, CTXN2, DEGS2, DHX29, DISP1, DRD3, DSG1, DSG3, DYNC2H1,
EDAR, EPPIN, ERLN, FAM240C, FAM90A1, FCER1G, FER1L6, FGF7, FOXA2, FOXP3, FYB2, GBP3, GC, GDPD5, GFRAL, GLT6D1, GPBAR1, GPR83, HLA-DPA1, IBSP, IFNK, IFNL4, IGF2, IL10RA, IL17B,
INHBB, ISLR2, KCNE4, KCNJ1, KIF24, KLF2, KLHL6, KLK5, KLK6, KRT12, KRTAP2-3, LAMP5, LCN12, LCN9, LGI4, LHFPL7, LILRB3, LMNTD1, LOC124902694, LORICRIN, LRRC15, LRRC25, LRRC31, LRRD1, LSM2,
MAGEC3, MIER2, MIP, MLN, MPIG6B, MROH5, MROH9, MS4A5, MSANTD1, MTNR1B, MYLK2, NICN1, NPBWR1, NSMCE1, NT5C, ODAD1, OR14A16, OR52H1, OR56B2, OR6C68, PABPC4L, PAX7, PDLIM2, PFKL, PGAM4,
PI16, PLIN1, PLK5, PLXNB3, PMFBP1, PNPLA6, PPP1R3A, PRM1, PRSS53, PTPN23, PXDC1, QRFP, R3HDML, RAB36, RASGRF1, RBM18, RBM20, RBP3, REN, RETNLB, RGPD3, RGPD4, RNF113B, ROM1, RP1,
RSPH10B, SEMA3E, SERINC4, SIGLEC1, SIM2, SLAMF7, SLC15A5, SLC22A9, SLC25A31, SLC26A9, SLC35F3, SLC51B, SLC7A7, SLC9D1, SMAD6, SMARCC2, SPNS2, SPRR2A, SSTR1, SYCE3, TACSTD2, TBC1D21, TBX4, TBXT, TIMM22,
TIPE2, TLR7, TM4SF20, TMEM235, TMPRSS11D, TTLL11, UBE2L5, UBE2U, UGT1A7, UGT2A1, UHRF1, UMAD1, VEGFD, VMO1, VWA7, WDR41, YTHDF3, YWHAG, ZAR1L, ZBED6, ZBTB2, ZC3H11B, ZIC4, ZNF596, ZNF644,
ZNF831
